Gene list: CCDC77
Species: Homo sapiens
Database: Harmonizome dataset CM4AI KOLF21J CRISPRi Gene Perturbation Atlas
Description: coiled-coil domain containing 77.  (NCBI Entrez Gene Database, 84318)
Set type: gene perturbation
Association: gene-gene perturbation associations by differential expression of gene A following perturbation of gene B
Measurement: gene expression by RNA-seq

Increased expression (250):
ANKRD62, C11orf16, SPDYE17, SAMD15, CYP27B1, HCLS1, HES7, F2RL2, HP1BP3, OR52A5, MSX2, CBLN2, FLT3, HMGCLL1, SCARA5, CHRNG, PRB2, OR56A3, CHAD, TLE6, DOK7, ACP4, LRRIQ4, SPAG6, TSSK4,
STAB2, C8orf74, PTGS1, HOPX, H2AZ1, DHDH, SERPINA11, SLC26A9, DIXDC1, NPIPA7, LIPH, COLEC10, ZEB2, COX4I2, PLEKHG7, BFSP2, KLRC2, SHH, SLC6A7, ZSCAN5A, UBE2O, OR6C76, SPAM1, CPB1, C11orf58,
OR10A4, EPB42, C11orf87, GJB3, SLC23A1, SLC23A3, XCL1, GRIA2, MITF, RAX, SKOR2, PTGER4, NOTUM, NXPH4, TRIM15, ADAMTSL5, C4orf46, UBE2T, DCAF4L1, TAL2, CIMIP2C, SLC7A11, ERVW-1, OTOF, MGAT4D,
IFIT1B, MIOX, RAB36, OR52E6, GNB1L, OR2F2, GATA1, GMCL2, MPIG6B, THSD8, WASL-DT, IRF2-DT, C17orf113, SMIM35, OR52P1, TMEM272, CIBAR2, CPHXL, UBE2L5, H2BW2, LOC107986837, PRPF38A, IRF5, DMP1, PRB4,
CAPN14, LIPC, ISM2, ALKAL1, USH1G, PDILT, GPR6, COL19A1, PAK2, CALCA, SDR16C5, TUBA4B, GPR83, PNPLA1, LRRC71, CCR4, EXOC3L4, COG5, AWAT1, CATSPER3, SLPI, PIGZ, HMX3, CARD9, SYNE3,
GSTT2B, FATE1, C11orf91, CTAGE9, WFDC6, GOLGA6B, LAIR1, TMED3, CDH10, CCL27, ZNF366, APOD, SUN3, ACSM4, ACSM1, FCN3, SMYD2, OR3A1, KCNC2, OR9Q1, LRRC32, ALAS2, DOCK11, FIBIN, RSPH10B,
PENK, CTSS, DAPL1, IBSP, RNGTT, RAB6C, PCDHAC1, ADSL, GRID2IP, ADAM18, SDS, TPPP2, ITGB7, PCDHGA4, MCCD1, LMOD2, TAT, ZNF148, SIAH3, CFI, CFAP47, UTS2R, ANTXR2, CALM2, NUTM2A,
RHOJ, C5orf46, ZNF804A, BLOC1S5, LPO, IL17B, DCAF11, LHX6, LANCL3, ICAM2, LEP, MS4A12, TRAF5, SPDEF, PITX1, DPY30, OR6B3, IRX4, IRX5, MIXL1, SHISA3, SPAG8, SNTN, SLC51B, NRG4,
ZBED6, GCM1, MAPK8IP2, ETV2, FGF10, DEFB134, POTEJ, TMPRSS13, CHRNB2, CD8A, TEX36, TGM1, TGM5, NMUR1, ANGPTL6, RBX1, FAM120A, COL2A1, HLA-F, KCNB1, TIMM17A, PAK1IP1, LARP6, CSF2RA, FANCD2OS,
SLC4A5, ZC2HC1C, ZNF697, AAMDC, NOP16, TLE3, LPCAT4, LRRC23, SLC38A6, CDHR2, ERH, E2F8, ZBTB37, EVA1B, CDCA7, FBXL14, ZNF598, ANO4, MPST, RTN4, BMPR1B, PDCD10, RAD9A, ECEL1, ZNF846

Decreased expression (142):
- LTB4R (leukotriene B4 receptor)
- TUFT1 (tuftelin 1)
- GRHL1 (grainyhead like transcription factor 1)
- SPN (sialophorin)
- LRRC36 (leucine rich repeat containing 36)
- TNFSF9 (TNF superfamily member 9)
- OR56A1 (olfactory receptor family 56 subfamily A member 1)
- OXCT2 (3-oxoacid CoA-transferase 2)
- TNNC1 (troponin C1, slow skeletal and cardiac type)
- CYP7B1 (cytochrome P450 family 7 subfamily B member 1)
- OR52A1 (olfactory receptor family 52 subfamily A member 1)
- IQUB (IQ motif and ubiquitin domain containing)
- EMCN (endomucin)
- TOB1 (transducer of ERBB2, 1)
- SYCP3 (synaptonemal complex protein 3)
- METTL2B (methyltransferase 2B, tRNA N3-cytidine)
- PTK6 (protein tyrosine kinase 6)
- PSMC5 (proteasome 26S subunit, ATPase 5)
- NOTO (notochord homeobox)
- SGPP2 (sphingosine-1-phosphate phosphatase 2)
- ERC2 (ELKS/RAB6-interacting/CAST family member 2)
- GPR20 (G protein-coupled receptor 20)
- ARHGEF18 (Rho/Rac guanine nucleotide exchange factor 18)
- HDHD2 (haloacid dehalogenase like hydrolase domain containing 2)
- BHLHE40 (basic helix-loop-helix family member e40)
- B3GALT4 (beta-1,3-galactosyltransferase 4)
- GARIN1B (golgi associated RAB2 interactor 1B)
- TTLL9 (tubulin tyrosine ligase like 9)
- RUVBL2 (RuvB like AAA ATPase 2)
- DDX41 (DEAD-box helicase 41)
- CD19 (CD19 molecule)
- FIGNL1 (fidgetin like 1)
- TOMM34 (translocase of outer mitochondrial membrane 34)
- BBS12 (Bardet-Biedl syndrome 12)
- ZFP3 (ZFP3 zinc finger protein)
- CATSPERQ (catsper channel auxiliary subunit theta)
- TMEM196 (transmembrane protein 196)
- SLC2A5 (solute carrier family 2 member 5)
- GPR35 (G protein-coupled receptor 35)
- PIP4P1 (phosphatidylinositol-4,5-bisphosphate 4-phosphatase 1)
- BMERB1 (bMERB domain containing 1)
- METTL27 (methyltransferase like 27)
- NPNT (nephronectin)
- CCR6 (C-C motif chemokine receptor 6)
- SCN2B (sodium voltage-gated channel beta subunit 2)
- PASK (PAS domain containing serine/threonine kinase)
- NUAK1 (NUAK family kinase 1)
- HTR6 (5-hydroxytryptamine receptor 6)
- ST13 (ST13 Hsp70 interacting protein)
- AIP (AHR interacting HSP90 co-chaperone)
- PLCXD3 (phosphatidylinositol specific phospholipase C X domain containing 3)
- CPED1 (cadherin like and PC-esterase domain containing 1)
- ZNF174 (zinc finger protein 174)
- CFAP99 (cilia and flagella associated protein 99)
- TEKTIP1 (tektin bundle interacting protein 1)
- TMEM184A (transmembrane protein 184A)
- TADA2B (transcriptional adaptor 2B)
- TP53I11 (tumor protein p53 inducible protein 11)
- OR13A1 (olfactory receptor family 13 subfamily A member 1)
- HSF5 (heat shock transcription factor 5)
- SLC45A1 (solute carrier family 45 member 1)
- ACAA1 (acetyl-CoA acyltransferase 1)
- CCDC77 (coiled-coil domain containing 77)
- ACRV1 (acrosomal vesicle protein 1)
- CLC (Charcot-Leyden crystal galectin)
- NIM1K (NIM1 serine/threonine protein kinase)
- RNF112 (ring finger protein 112)
- PROCR (protein C receptor)
- C6orf163 (chromosome 6 open reading frame 163)
- ADORA1 (adenosine A1 receptor)
- CDHR4 (cadherin related family member 4)
- ABCA12 (ATP binding cassette subfamily A member 12)
- NPAS2 (neuronal PAS domain protein 2)
- ANKRD37 (ankyrin repeat domain 37)
- CACNG3 (calcium voltage-gated channel auxiliary subunit gamma 3)
- EPHA5 (EPH receptor A5)
- DCAF12 (DDB1 and CUL4 associated factor 12)
- CKMT1B (creatine kinase, mitochondrial 1B)
- SLC22A2 (solute carrier family 22 member 2)
- TMEM255A (transmembrane protein 255A)
- TMEM215 (transmembrane protein 215)
- DCDC2B (doublecortin domain containing 2B)
- KCTD4 (potassium channel tetramerization domain containing 4)
- UBE2Q2 (ubiquitin conjugating enzyme E2 Q2)
- CD86 (CD86 molecule)
- MRPS30 (mitochondrial ribosomal protein S30)
- ENTPD2 (ectonucleoside triphosphate diphosphohydrolase 2)
- VMA21 (vacuolar ATPase assembly factor VMA21)
- SRGAP1 (SLIT-ROBO Rho GTPase activating protein 1)
- BACE2 (beta-secretase 2)
- ADAR (adenosine deaminase RNA specific)
- ZSWIM3 (zinc finger SWIM-type containing 3)
- FASTKD3 (FASTK mitochondrial RNA regulator 3)
- CDK6 (cyclin dependent kinase 6)
- FICD (FIC domain protein adenylyltransferase)
- MYBL1 (MYB proto-oncogene like 1)
- MROH6 (maestro heat like repeat family member 6)
- MED1 (mediator complex subunit 1)
- PCSK1 (proprotein convertase subtilisin/kexin type 1)
- PEX12 (peroxisomal biogenesis factor 12)
- RBMS2 (RNA binding motif single stranded interacting protein 2)
- NFIB (nuclear factor I B)
- HAT1 (histone acetyltransferase 1)
- SPATA21 (spermatogenesis associated 21)
- RUNX1 (RUNX family transcription factor 1)
- SRP9 (signal recognition particle 9)
- DDX51 (DEAD-box helicase 51)
- TSGA10 (testis specific 10)
- HDAC8 (histone deacetylase 8)
- MINDY4 (MINDY lysine 48 deubiquitinase 4)
- ZNF512 (zinc finger protein 512)
- ADAMTS14 (ADAM metallopeptidase with thrombospondin type 1 motif 14)
- MYT1L (myelin transcription factor 1 like)
- SMPDL3A (sphingomyelin phosphodiesterase acid like 3A)
- AEBP1 (AE binding protein 1)
- TSNAX (translin associated factor X)
- MKS1 (MKS transition zone complex subunit 1)
- P3H2 (prolyl 3-hydroxylase 2)
- CEP78 (centrosomal protein 78)
- TEX261 (testis expressed 261)
- IFITM3 (interferon induced transmembrane protein 3)
- EID2B (EP300 interacting inhibitor of differentiation 2B)
- C8orf58 (chromosome 8 open reading frame 58)
- MDM2 (MDM2 proto-oncogene)
- RUMY2 (RUMY family member 2)
- RHOT1 (ras homolog family member T1)
- DBR1 (debranching RNA lariats 1)
- GRM8 (glutamate metabotropic receptor 8)
- THOC5 (THO complex subunit 5)
- DPYSL5 (dihydropyrimidinase like 5)
- NKX3-1 (NK3 homeobox 1)
- CILP2 (cartilage intermediate layer protein 2)
- CYP2C18 (cytochrome P450 family 2 subfamily C member 18)
- PTH2 (parathyroid hormone 2)
- RUNDC3A (RUN domain containing 3A)
- PCDH17 (protocadherin 17)
- SAPCD1 (suppressor APC domain containing 1)
- C5AR1 (complement C5a receptor 1)
- GLRB (glycine receptor beta)
- LRRC3 (leucine rich repeat containing 3)
- GRHL2 (grainyhead like transcription factor 2)
- NOTCH2NLA (notch 2 N-terminal like A)
